# Resveratrol_A-172

Organism: Homo sapiens
Source: Harmonizome dataset Tahoe Therapeutics Tahoe 100M Perturbation Atlas
Set type: drug perturbation
Association: gene-drug perturbation associations by differential expression of gene following drug perturbation
Measurement: gene expression by RNA-seq

Resveratrol perturbation in A-172 cell line (Tahoe Therapeutics)

Increased expression (100):
- ABCA1 (ATP binding cassette subfamily A member 1)
- AKAP12 (A-kinase anchoring protein 12)
- TRIO (trio Rho guanine nucleotide exchange factor)
- AHNAK (AHNAK nucleoprotein)
- NAV2 (neuron navigator 2)
- KCNMA1 (potassium calcium-activated channel subfamily M alpha 1)
- LOXL2 (lysyl oxidase like 2)
- PALM2AKAP2 (PALM2 and AKAP2 fusion)
- KLF7 (KLF transcription factor 7)
- SLC39A11 (solute carrier family 39 member 11)
- PBX3 (PBX homeobox 3)
- SQSTM1 (sequestosome 1)
- COL5A2 (collagen type V alpha 2 chain)
- FLNB (filamin B)
- ELL2 (elongation factor for RNA polymerase II 2)
- SPTBN1 (spectrin beta, non-erythrocytic 1)
- HSP90B1 (heat shock protein 90 beta family member 1)
- APP (amyloid beta precursor protein)
- NDRG1 (N-myc downstream regulated 1)
- RHOBTB3 (Rho related BTB domain containing 3)
- MYH9 (myosin heavy chain 9)
- BHLHE40 (basic helix-loop-helix family member e40)
- HS3ST3A1 (heparan sulfate-glucosamine 3-sulfotransferase 3A1)
- AKT3 (AKT serine/threonine kinase 3)
- RND3 (Rho family GTPase 3)
- ZEB1 (zinc finger E-box binding homeobox 1)
- SH3BP5 (SH3 domain binding protein 5)
- GBE1 (1,4-alpha-glucan branching enzyme 1)
- SIPA1L3 (signal induced proliferation associated 1 like 3)
- MYOF (myoferlin)
- OGA (O-GlcNAcase)
- TMSB4X (thymosin beta 4 X-linked)
- MSI2 (musashi RNA binding protein 2)
- AHNAK2 (AHNAK nucleoprotein 2)
- SBF2 (SET binding factor 2)
- CCND1 (cyclin D1)
- BACE2 (beta-secretase 2)
- ZNF292 (zinc finger protein 292)
- PRKAG2 (protein kinase AMP-activated non-catalytic subunit gamma 2)
- MMP12 (matrix metallopeptidase 12)
- VIM (vimentin)
- ETS1 (ETS proto-oncogene 1, transcription factor)
- CRIM1 (cysteine rich transmembrane BMP regulator 1)
- UBC (ubiquitin C)
- DIP2C (DIP2 acetate--CoA ligase C (putative))
- BNIP3L (BCL2 interacting protein 3 like)
- TNFRSF10B (TNF receptor superfamily member 10b)
- ESYT2 (extended synaptotagmin 2)
- AUTS2 (activator of transcription and developmental regulator AUTS2)
- RNMT (RNA guanine-7 methyltransferase)
- CD109 (CD109 molecule)
- COL4A2 (collagen type IV alpha 2 chain)
- YWHAZ (tyrosine 3-monooxygenase/tryptophan 5-monooxygenase activation protein zeta)
- CENPF (centromere protein F)
- TNIP1 (TNFAIP3 interacting protein 1)
- ARFGEF3 (ARFGEF family member 3)
- RUNX1 (RUNX family transcription factor 1)
- TM4SF19 (transmembrane 4 L six family member 19)
- FAM107B (family with sequence similarity 107 member B)
- SEPTIN9 (septin 9)
- NAV1 (neuron navigator 1)
- DYNC1H1 (dynein cytoplasmic 1 heavy chain 1)
- SP3 (Sp3 transcription factor)
- HIVEP2 (HIVEP zinc finger 2)
- PLEC (plectin)
- PDXK (pyridoxal kinase)
- IGFN1 (immunoglobulin like and fibronectin type III domain containing 1)
- RNF168 (ring finger protein 168)
- STK10 (serine/threonine kinase 10)
- MXI1 (MAX interactor 1, dimerization protein)
- TAC4 (tachykinin precursor 4)
- CSTB (cystatin B)
- SERPINE1 (serpin family E member 1)
- CTSB (cathepsin B)
- FNIP1 (folliculin interacting protein 1)
- IQGAP1 (IQ motif containing GTPase activating protein 1)
- ANO6 (anoctamin 6)
- MIMS1 (mitochondrial inner membrane structural 1)
- XPO1 (exportin 1)
- MACF1 (microtubule actin crosslinking factor 1)
- CD99 (CD99 molecule (Xg blood group))
- DSPP (dentin sialophosphoprotein)
- PDIA3 (protein disulfide isomerase family A member 3)
- YWHAQ (tyrosine 3-monooxygenase/tryptophan 5-monooxygenase activation protein theta)
- TRAM2 (translocation associated membrane protein 2)
- HSPA5 (heat shock protein family A (Hsp70) member 5)
- COL3A1 (collagen type III alpha 1 chain)
- UAP1 (UDP-N-acetylglucosamine pyrophosphorylase 1)
- PFKP (phosphofructokinase, platelet)
- AVL9 (AVL9 cell migration associated)
- DST (dystonin)
- YEATS2 (YEATS domain containing 2)
- RNF213 (ring finger protein 213)
- ZMIZ1 (zinc finger MIZ-type containing 1)
- MDM2 (MDM2 proto-oncogene)
- TPM4 (tropomyosin 4)
- NFE2L1 (NFE2 like bZIP transcription factor 1)
- RTN4 (reticulon 4)
- RIOK3 (RIO kinase 3)
- HSP90AB1 (heat shock protein 90 alpha family class B member 1)

Decreased expression (100):
- TMSB10 (thymosin beta 10)
- SPARC (secreted protein acidic and cysteine rich)
- IGFBP3 (insulin like growth factor binding protein 3)
- MAP1B (microtubule associated protein 1B)
- COL8A1 (collagen type VIII alpha 1 chain)
- PLAT (plasminogen activator, tissue type)
- HSP90AA1 (heat shock protein 90 alpha family class A member 1)
- CACNA2D3 (calcium voltage-gated channel auxiliary subunit alpha2delta 3)
- ZC3HAV1 (zinc finger CCCH-type containing, antiviral 1)
- B2M (beta-2-microglobulin)
- SUCNR1 (succinate receptor 1)
- DIRAS3 (DIRAS family GTPase 3)
- VCL (vinculin)
- POTEF (POTE ankyrin domain family member F)
- IFI6 (interferon alpha inducible protein 6)
- ADAMTS6 (ADAM metallopeptidase with thrombospondin type 1 motif 6)
- PRSS23 (serine protease 23)
- COL5A1 (collagen type V alpha 1 chain)
- LOX (lysyl oxidase)
- SAMD9 (sterile alpha motif domain containing 9)
- TUBB4B (tubulin beta 4B class IVb)
- PODXL (podocalyxin like)
- GLIS3 (GLIS family zinc finger 3)
- LRRC17 (leucine rich repeat containing 17)
- HIVEP3 (HIVEP zinc finger 3)
- PDE4D (phosphodiesterase 4D)
- FN1 (fibronectin 1)
- MAP4 (microtubule associated protein 4)
- KIFAP3 (kinesin associated protein 3)
- SLC38A2 (solute carrier family 38 member 2)
- S100A4 (S100 calcium binding protein A4)
- INTS6 (integrator complex subunit 6)
- CALM1 (calmodulin 1)
- S100A11 (S100 calcium binding protein A11)
- MBNL1 (muscleblind like splicing regulator 1)
- SEC61G (SEC61 translocon subunit gamma)
- PCDH7 (protocadherin 7)
- RIGI (RNA sensor RIG-I)
- PFN1 (profilin 1)
- ALCAM (activated leukocyte cell adhesion molecule)
- WWTR1 (WW domain containing transcription regulator 1)
- SH3KBP1 (SH3 domain containing kinase binding protein 1)
- SRSF11 (serine and arginine rich splicing factor 11)
- MEIS2 (Meis homeobox 2)
- VEGFC (vascular endothelial growth factor C)
- HLA-C (major histocompatibility complex, class I, C)
- SYT1 (synaptotagmin 1)
- RASAL2 (RAS protein activator like 2)
- IL7R (interleukin 7 receptor)
- FBXO11 (F-box protein 11)
- FNDC3A (fibronectin type III domain containing 3A)
- CKAP4 (cytoskeleton associated protein 4)
- GNB1 (G protein subunit beta 1)
- DKK1 (dickkopf Wnt signaling pathway inhibitor 1)
- TLE4 (TLE family member 4, transcriptional corepressor)
- ARL15 (ARF like GTPase 15)
- NUCKS1 (nuclear casein kinase and cyclin dependent kinase substrate 1)
- EHBP1 (EH domain binding protein 1)
- PRRC2C (proline rich coiled-coil 2C)
- IARS1 (isoleucyl-tRNA synthetase 1)
- CD44 (CD44 molecule (IN blood group))
- ENO2 (enolase 2)
- ANKUB1 (ankyrin repeat and ubiquitin domain containing 1)
- ARID4B (AT-rich interaction domain 4B)
- LHFPL6 (LHFPL tetraspan subfamily member 6)
- EIF2S2 (eukaryotic translation initiation factor 2 subunit beta)
- PRRX1 (paired related homeobox 1)
- OASL (2'-5'-oligoadenylate synthetase like)
- YWHAB (tyrosine 3-monooxygenase/tryptophan 5-monooxygenase activation protein beta)
- EIF5B (eukaryotic translation initiation factor 5B)
- SERF2 (small EDRK-rich factor 2)
- GDI1 (GDP dissociation inhibitor 1)
- TPST1 (tyrosylprotein sulfotransferase 1)
- C6orf62 (chromosome 6 open reading frame 62)
- RABGEF1 (RAB guanine nucleotide exchange factor 1)
- JAZF1 (JAZF zinc finger 1)
- TUBA1B (tubulin alpha 1b)
- IFI27 (interferon alpha inducible protein 27)
- EXT1 (exostosin glycosyltransferase 1)
- HSPB1 (heat shock protein family B (small) member 1)
- GNAS (GNAS complex locus)
- GDI2 (GDP dissociation inhibitor 2)
- PSMD1 (proteasome 26S subunit, non-ATPase 1)
- NRP1 (neuropilin 1)
- TUBA1C (tubulin alpha 1c)
- SLCO1B3-SLCO1B7 (SLCO1B3-SLCO1B7 readthrough)
- TAGLN2 (transgelin 2)
- GLS2 (glutaminase 2)
- CMSS1 (cms1 ribosomal small subunit homolog)
- PSME4 (proteasome activator subunit 4)
- RAB3GAP1 (RAB3 GTPase activating protein catalytic subunit 1)
- TET3 (tet methylcytosine dioxygenase 3)
- PTGES2 (prostaglandin E synthase 2)
- RAB7A (RAB7A, member RAS oncogene family)
- SMC4 (structural maintenance of chromosomes 4)
- IPO9 (importin 9)
- TAOK3 (TAO kinase 3)
- TRPC1 (transient receptor potential cation channel subfamily C member 1)
- UBE2E3 (ubiquitin conjugating enzyme E2 E3)
- PKM (pyruvate kinase M1/2)
